# Trypanosoma Cruzi Modulation Strains GSE132132 1

Organism: Mus musculus
Source: Enrichr library RNAseq Automatic GEO Signatures Mouse
Set type: genes differentially expressed between conditions of a GEO RNA-seq study

Up-regulated or higher (250):
Larp1, L3mbtl2, Gm14303, Dnmt1, Rpl35a-ps4, Chaf1a, Phgdh, Foxm1, Nubp1, Mgst1, Isyna1, Gm10243, Ntpcr, Pcbp1, Slirp, Nubp2, Midn, Srprb, Hacd2, Gnl1, Tubb4b, Vkorc1l1, Slc30a1, Stip1, Cbx4,
Gm17131, Siah2, Yy1, Rpl39, Jun, Otud1, Ier3, Hspa1a, Enc1, Akirin2, Errfi1, S100a9, Acp5, Ripor2, Ddit3, Tspan5, Uspl1, Cdc42se1, Ifi27l2a, Clic4, Lmnb1, Chmp1b2, Phf23, Stim2, Nup50,
Pnpla2, Snapc2, Arf5, Nlrc4, Mboat7, Tkt, Sec61b, Gm43540, Gm14494, Cnr2, Gins2, GM15662, Gm11960, Parm1, Rnf24, Tgfbi, Pgrmc1, Ccdc117, Adrm1, Zfp217, Cdc42ep4, Gpd2, Ttc7, Stk32c, Lipe,
Hsph1, Ppp1r15b, Klf6, Nr4a2, Gch1, Slc25a22, Atp10d, Hspa1b, S100a8, Bag3, Hspb1, Treml2, Eif4g3, Smarca4, Gm10177, Traf3, Atf3, Psmf1, Alox15, Tob2, H6pd, Gadd45g, Jdp2, Tbx3, Dnaaf3,
Hdac4, Gm9531, Sema3g, Yrdc, Rps6ka4, Cxcl1, Fkbp5, Prg4, Slfn4, Taf5l, Il33, Gatad2a, Gemin7, Pelp1, Gclm, Pgs1, Serp1, Ddhd1, Mcm2, Cd1d1, Dnajb1, Ppa1, Ywhab, Ccl6, Hsp90aa1,
Csf2ra, Cebpb, P4ha1, Rmdn3, Zfp36, Diaph3, Pitpnm1, Dynll1, Sav1, G0s2, Itpripl1, Tubb2a, 2610524H06Rik, Rasd1, Abcc4, Bin1, Sema7a, Nfkb2, Hmgcr, Ier5, Irf2, Slc1a3, Rpl35a-ps6, Lars2, Dnaja1,
Amdhd2, Fmnl1, Edem2, Hmgn2, Spata2, Gm13736, Rtn4, Nadk, Nxpe3, Pmaip1, Nme1, Thbs1, Rpl35a-ps3, Gm10288, Spry4, Gar1, Lysmd2, Aldh1a3, Psmd3, Scly, Cyfip2, Alyref, Gm17132, Gm15427, Lilra6,
Hip1, Iah1, Klf13, Alkbh4, Rpl22l1, Smap1, Hcfc1, Brip1, Pgam1, Gak, Spsb2, Nup98, Ppp1r3b, Tinagl1, Ube2v1, Trib1, Psma3, Safb, Usp2, Xirp1, Shroom3, Slc3a2, Pgd, Gramd1b, Sh2b2,
Cebpd, Nfkbia, Nkrf, Olfm1, Esyt1, Nr4a3, Tmsb10, Rrp7a, Rps12-ps3, Cebpa, Tsc22d3, Ccnf, Rpl35a-ps2, Rps6-ps4, Ptges3-ps, Gpat3, Ube2i, Pde3b, Tent4a, Mpdu1, Furin, Rps16-ps2, Arl8a, Zfand2a, Zscan29,
Cttnbp2nl, Tcap, Fgf16, Znfx1, Cers2, Ptpn22, Ywhag, Sphk2, Ptges3, Rhou, Tent5a, Parp3, Dhrs9, Tmem192, Egr2, Tent5b, Rnaset2b, Grb2, Pold3, Ptgs2, Flot1, C4b, Rcc1, Nploc4, Il15ra

Down-regulated or lower (250):
Aasdh, Acad11, Ackr3, Acy1, Adam19, Afmid, Agtpbp1, AI597479, Aifm1, Akap11, Akap5, Ankrd23, Ano10, Aplnr, Arhgap12, Arhgap20, Arhgef6, Armc2, Arrdc3, Art4, B3galt2, BC025920, C130074G19Rik, Cabcoco1, Calcrl,
Casq1, Cavin4, Ccdc181, Ccdc66, Cd163, Cd33, Cdk15, Cdkal1, Cdkl1, Chmp4c, Clpp, Cngb3, Col4a3, Col4a4, Col5a3, Col6a1, Colgalt2, Ctnnal1, Cxadr, Ahrr, Cyp26b1, Decr1, Dmd, Dnajc28, Dok4,
Dpep1, Dzank1, Eif2b1, Eln, Elp1, Emsy, Entpd2, Epdr1, Epha4, Epor, Eprs1, Etfdh, Ets1, Exoc6, Fars2, Farsb, Fbp2, Fbxo40, Fbxw7, Fcrl2, Fxyd6, Fzd6, Gdpd1, Gm12439, Gm28661,
Gm7162, Gm7336, Gm9821, Golga4, Gpatch11, Gpr153, Greb1l, Grhl2, Gstm1, Gstm2, Gtpbp10, Gucy1b1, H2bc21, Hbp1, Hdac10, Hdac9, Hnrnph3, Hrc, Hsbp1l1, Htra3, Ift70b, Ints4, Itgbl1, Itm2a, Ivns1abp,
Kazald1, Kbtbd13, Kcnd3, Kctd12b, Kif16b, Kif21a, Klf11, Klhl28, Klhl4, Klhl41, Klhl7, Kpna2, Krt222, Ldhb, Lekr1, Lipt1, Lmod2, Lmod3, Lrp13, Lrrc14b, Lrrc2, Lsmem1, Lurap1l, Mapt, Mfap1a,
Mfap5, Mmachc, Mmgt1, Mmp11, Mospd1, Mpi, Mrps5, Mrrf, Mterf3, Mtus2, Mxra7, Mybpc2, Mycn, Myom1, Myot, Mysm1, Myzap, N4bp2, Naa35, Narf, Nbr1, Ncam1, Nceh1, Ndufa9, Ndufaf3,
Ndufs1, Ngf, Nostrin, Nox4, Nr1d1, Nt5c2, Nudt17, Oat, Oma1, Paip2b, Palmd, Pcca, Pdp2, Peg3, Pfkfb2, Phykpl, Pi15, Pi16, Pigb, Pja2, Pla2g4e, Plk2, Pm20d2, Polr2b, Polr2l,
Ppp1r3c, Prdm5, Prkcg, Prlr, Prnd, Ptbp2, Ptgds, Ptgr2, Ptpdc1, Ptprn, Pwwp3b, Qrsl1, Rangrf, Rassf8, Rbm18, Retreg1, Rftn2, Rgs4, Rmnd1, Rpp21, Rsf1, Scaper, Sec23a, Sema6d, Senp7,
Sesn1, Siglech, Slc15a2, Slc25a27, Slc27a6, Slc2a12, Slc33a2, Slc38a4, Slc40a1, Slc41a3, Slc60a2-ps2, Smoc2, Snap47, Sned1, Sparcl1, Spata6l, Srek1ip1, Srsf5, Ssu2, Stard4, Surf2, Syne1, Tcp11l2, Tenm3, Thbs2,
Thnsl1, Timm21, Tmem144, Tmem69, Tom1l1, Tpd52l1, Trim63, Trpt1, Ttc12, Ttc3, Twf2, Txlnb, Txnip, Usp15, Vldlr, Ypel2, Zfp157, Zfp40, Zfp422, Zfp60, Zfp788, Zfp799, Zfp825, Zfp955b, Zfyve9

Study: GSE132132
